Organism: Homo sapiens
Source: Harmonizome dataset Tahoe Therapeutics Tahoe 100M Perturbation Atlas
Set type: drug perturbation
Association: gene-drug perturbation associations by differential expression of gene following drug perturbation
Measurement: gene expression by RNA-seq

Increased expression (100):
EEF2, SLC2A3, AREG, CCNL1, NCAPD2, FTH1, EIF4A2, CCN2, POLR2A, HNRNPA2B1, PCBP2, CPOX, KIF5B, EEF1G, EIF4B, SRRM2, ECT2, NUCKS1, YBX1, PNN, FXR1, PPP2R2A, ANXA1, PSMD2, CEP192,
MED13L, PABPC1, RPL3, YBX3, HNRNPA1, HSPA9, CKAP5, KDM3A, EIF3A, TPR, ZNF292, MLLT10, HNRNPU, EDN1, CALR, MGAT4C, HNRNPA3, BAZ2A, THOC1, EPHA6, SF3B2, SBNO1, KLHL24, HNRNPUL2, GASK1B,
SPTBN1, CRISPLD1, RAD21, RNF145, PCM1, CHD1, RBM25, HSPA8, NCOR1, POLR2B, CASC3, SPAG5, EIF4H, NOLC1, SUPT5H, CEP250, RAB6A, CEP70, EIF4A1, ARHGAP12, MATR3, RBM27, AGPAT1, BRWD3, ARRDC3,
FUS, RACGAP1, ANKRD36, ADAM9, EHBP1L1, ADAM17, WDR43, GABARAPL1, CLDND1, EPB41L2, EGLN1, PRRC2A, ENAH, PER1, SEC23A, UBA6, NEK7, QKI, AXIN2, DDB1, MKI67, RPN1, OXR1, HNRNPUL1, MAPRE1

Decreased expression (100):
VIM, GAPDH, SEMA3A, SCD, HMGA2, PDE4D, MMP12, EHBP1, SERPINB2, HSPA5, BCHE, ERO1A, JMJD1C, SEMA3C, ZNF804A, RAB7A, CANX, RPS8, PITPNC1, STARD4, TPT1, TAS2R14, RPS6, PCDH7, TMSB10,
YAP1, ASPH, NHSL1, DPYD, SMURF2, INTS6, NAP1L1, HSP90B1, RASAL2, RPS23, RPS13, CUX1, MSRB3, TUBA1B, RPS27A, NLGN1, IFIH1, LRRTM4, MTAP, ADIPOR2, IMMP2L, RPL34, ASH1L, ZSWIM6, DLC1,
MAP1B, BIRC3, RIMS2, ROBO2, EGR1, AKAP12, GNB1, ANKS1B, ALDH1A1, RPLP1, DCBLD2, ENO1, TMEM123, RAB10, RPLP0, S100A6, MYL12A, HSP90AA1, S100A10, MYL12B, TM4SF1, AGAP1, SRGAP1, MAP1LC3B, RPL37A,
CLDN1, CTNNA1, LRRC23, RPS12, RPL37, VMP1, CUBN, HMGA1, EIF4G3, RPLP2, RPL35A, RPS29, ACTG1, TPM4, VTI1A, RPL10A, BPTF, RPS27, FGFR1, MACF1, RPS24, LRPPRC, RPS14, GCG, CLIP1

Set: Delamanid_A-427
Delamanid perturbation in A-427 cell line (Tahoe Therapeutics)
